Organism: Homo sapiens
Source: Harmonizome dataset Carcinogenome Chemical Perturbation Carcinogenicity Signatures
Set type: small molecule perturbation
Association: gene-small molecule perturbation associations by differential expression of gene following small molecule perturbation
Measurement: gene expression by L1000 assay

Increased expression (42):
- CCL2 (C-C motif chemokine ligand 2)
- AMDHD2 (amidohydrolase domain containing 2)
- NOTCH1 (notch receptor 1)
- GSTZ1 (glutathione S-transferase zeta 1)
- CYCS (cytochrome c, somatic)
- RXYLT1 (ribitol xylosyltransferase 1)
- DIPK1A (divergent protein kinase domain 1A)
- JADE2 (jade family PHD finger 2)
- LSR (lipolysis stimulated lipoprotein receptor)
- GPATCH8 (G-patch domain containing 8)
- ADAM10 (ADAM metallopeptidase domain 10)
- AGL (amylo-alpha-1,6-glucosidase and 4-alpha-glucanotransferase)
- VAV3 (vav guanine nucleotide exchange factor 3)
- RPP38 (ribonuclease P/MRP subunit p38)
- CHEK2 (checkpoint kinase 2)
- CHN1 (chimerin 1)
- INPP4B (inositol polyphosphate-4-phosphatase type II B)
- E2F2 (E2F transcription factor 2)
- CARMIL1 (capping protein regulator and myosin 1 linker 1)
- PEX11A (peroxisomal biogenesis factor 11 alpha)
- LCN2 (lipocalin 2)
- STK10 (serine/threonine kinase 10)
- STIMATE (STIM activating enhancer)
- PPARG (peroxisome proliferator activated receptor gamma)
- IKZF1 (IKAROS family zinc finger 1)
- NOSIP (nitric oxide synthase interacting protein)
- NR1H2 (nuclear receptor subfamily 1 group H member 2)
- CLPX (caseinolytic mitochondrial matrix peptidase chaperone subunit X)
- UFM1 (ubiquitin fold modifier 1)
- TIAM1 (TIAM Rac1 associated GEF 1)
- XPNPEP1 (X-prolyl aminopeptidase 1)
- IKBKE (inhibitor of nuclear factor kappa B kinase subunit epsilon)
- MCUR1 (mitochondrial calcium uniporter regulator 1)
- TECR (trans-2,3-enoyl-CoA reductase)
- BAD (BCL2 associated agonist of cell death)
- CDPF1 (cysteine rich DPF motif domain containing 1)
- ABHD6 (abhydrolase domain containing 6, acylglycerol lipase)
- SEMA4D (semaphorin 4D)
- SPINT2 (serine peptidase inhibitor, Kunitz type 2)
- CRISPLD2 (cysteine rich secretory protein LCCL domain containing 2)
- ACOT7 (acyl-CoA thioesterase 7)
- MAP7 (microtubule associated protein 7)

Decreased expression (41):
- HACD3 (3-hydroxyacyl-CoA dehydratase 3)
- CNDP2 (carnosine dipeptidase 2)
- CPSF4 (cleavage and polyadenylation specific factor 4)
- TLR4 (toll like receptor 4)
- DNAJA3 (DnaJ heat shock protein family (Hsp40) member A3)
- GNAS (GNAS complex locus)
- OXA1L (OXA1L mitochondrial inner membrane insertase)
- LAP3 (leucine aminopeptidase 3)
- IDH1 (isocitrate dehydrogenase (NADP(+)) 1)
- ZDHHC6 (zDHHC palmitoyltransferase 6)
- ACOT9 (acyl-CoA thioesterase 9)
- CCDC86 (coiled-coil domain containing 86)
- CASP7 (caspase 7)
- LDHD (lactate dehydrogenase D)
- FASTKD5 (FASTK mitochondrial RNA regulator 5)
- PCNA (proliferating cell nuclear antigen)
- COG2 (component of oligomeric golgi complex 2)
- THAP11 (THAP domain containing 11)
- FGFR4 (fibroblast growth factor receptor 4)
- GOLT1B (golgi transport 1B)
- NT5DC2 (5'-nucleotidase domain containing 2)
- PPOX (protoporphyrinogen oxidase)
- ZNF274 (zinc finger protein 274)
- BRINP2 (BMP/retinoic acid inducible neural specific 2)
- CCNB2 (cyclin B2)
- TLCD3A (TLC domain containing 3A)
- TCTN1 (tectonic family member 1)
- SLC35G2 (solute carrier family 35 member G2)
- HPS6 (HPS6 biogenesis of lysosomal organelles complex 2 subunit 3)
- CHMP4B (charged multivesicular body protein 4B)
- CAB39L (calcium binding protein 39 like)
- CHIC2 (cysteine rich hydrophobic domain 2)
- RHOBTB1 (Rho related BTB domain containing 1)
- POLR3F (RNA polymerase III subunit F)
- ATP6V1D (ATPase H+ transporting V1 subunit D)
- RMDN3 (regulator of microtubule dynamics 3)
- NEK11 (NIMA related kinase 11)
- NALF2 (NALCN channel auxiliary factor 2)
- CHPF2 (chondroitin polymerizing factor 2)
- MRPL9 (mitochondrial ribosomal protein L9)
- STAT1 (signal transducer and activator of transcription 1)

Gene list: CRCGN010_HEPG2_24H:F09
DMSO perturbation at 24 h in HEPG2 (Carcinogenome)
